Organism: Homo sapiens
Source: Enrichr library LINCS L1000 Chem Pert
Set type: genes differentially expressed after treatment with a drug or compound
Resource: https://clue.io/

Up-regulated or higher (84):
ACTG1, ADH5, ADRA1A, ADRB2, AGPAT1, AMACR, APOOL, ASAP2, ASRGL1, ATOSB, BCKDK, BCL10, BHLHE40, C11ORF48, CA14, CCDC22, CCNC, CDHR1, CELP, CEP135, CHML, CLIP1, CMAS, COCH, COLQ,
COPS7B, COQ8A, CRLF2, CROCC, CYP2A6, CYP2W1, DLEC1, DNAI2, DPYSL4, DYNC2LI1, DYNLT1, EDDM3B, ENPP1, EPB41L1, ERLIN1, EXT1, GDI2, GFAP, GNS, GRID2, HDGFL3, HRC, HUNK, IL16, IL22RA1,
INF2, INHBE, JUN, KCNK1, KIF18B, KLHL27, LMO4, LMX1B, MAIP1, MNAT1, MYO10, NPAS1, NPRL3, OGT, PAX4, PIH1D1, PLSCR2, PLSCR4, PPID, RFX1, RIMS2, SERPINB3, SHTN1, SLC29A1, SLC2A6,
SLC38A6, SMC3, SNCA, STX1A, TALDO1, TANC2, TOPBP1, TRIM13, VWA7

Down-regulated or lower (85):
- AHCYL2 (adenosylhomocysteinase like 2)
- ALDH4A1 (aldehyde dehydrogenase 4 family member A1)
- AMDHD2 (amidohydrolase domain containing 2)
- ANGPT2 (angiopoietin 2)
- ANKRD2 (ankyrin repeat domain 2)
- ANXA7 (annexin A7)
- AOAH (acyloxyacyl hydrolase)
- AOX1 (aldehyde oxidase 1)
- AP3S2 (adaptor related protein complex 3 subunit sigma 2)
- APOA1 (apolipoprotein A1)
- APOF (apolipoprotein F)
- ARL3 (ARF like GTPase 3)
- ARSD (arylsulfatase D)
- ATF6 (activating transcription factor 6)
- ATN1 (atrophin 1)
- ATP6V1D (ATPase H+ transporting V1 subunit D)
- B4GALT1 (beta-1,4-galactosyltransferase 1)
- BLCAP (BLCAP apoptosis inducing factor)
- BSPRY (B-box and SPRY domain containing)
- CACNA1I (calcium voltage-gated channel subunit alpha1 I)
- CBX3 (chromobox 3)
- CCND3 (cyclin D3)
- CD58 (CD58 molecule)
- CDK13 (cyclin dependent kinase 13)
- CENPC (centromere protein C)
- CEP97 (centrosomal protein 97)
- CHD8 (chromodomain helicase DNA binding protein 8)
- CLEC4M (C-type lectin domain family 4 member M)
- CLU (clusterin)
- COASY (Coenzyme A synthase)
- CORO1A (coronin 1A)
- CS (citrate synthase)
- CYB5B (cytochrome b5 type B)
- CYP4F11 (cytochrome P450 family 4 subfamily F member 11)
- DCLK1 (doublecortin like kinase 1)
- DHX15 (DEAH-box helicase 15)
- DICER1 (dicer 1, ribonuclease III)
- DKFZP434A062 (uncharacterized LOC26102)
- DLK2 (delta like non-canonical Notch ligand 2)
- DNAJC16 (DnaJ heat shock protein family (Hsp40) member C16)
- DOCK9 (dedicator of cytokinesis 9)
- EIF2B3 (eukaryotic translation initiation factor 2B subunit gamma)
- EML3 (EMAP like 3)
- EPHB1 (EPH receptor B1)
- FBXW10B (F-box and WD repeat domain containing 10B)
- FBXW4P1 (F-box and WD repeat domain containing 4 pseudogene 1)
- FLT1 (fms related receptor tyrosine kinase 1)
- FRZB (frizzled related protein)
- FZD7 (frizzled class receptor 7)
- GABRA6 (gamma-aminobutyric acid type A receptor subunit alpha6)
- GABRP (gamma-aminobutyric acid type A receptor subunit pi)
- GABRR2 (gamma-aminobutyric acid type A receptor subunit rho2)
- GTF2E2 (general transcription factor IIE subunit 2)
- HAB1
- HADHA (hydroxyacyl-CoA dehydrogenase trifunctional multienzyme complex subunit alpha)
- HFE (homeostatic iron regulator)
- HSP90B1 (heat shock protein 90 beta family member 1)
- IFRD2 (interferon related developmental regulator 2)
- IMPG1 (interphotoreceptor matrix proteoglycan 1)
- INO80B (INO80 complex subunit B)
- IPO7 (importin 7)
- JPT2 (Jupiter microtubule associated homolog 2)
- KIR3DL1 (killer cell immunoglobulin like receptor, three Ig domains and long cytoplasmic tail 1)
- LDAH (lipid droplet associated hydrolase)
- LRFN4 (leucine rich repeat and fibronectin type III domain containing 4)
- MIA2 (MIA SH3 domain ER export factor 2)
- NR1H2 (nuclear receptor subfamily 1 group H member 2)
- OSBPL7 (oxysterol binding protein like 7)
- OXCT1 (3-oxoacid CoA-transferase 1)
- PAX8 (paired box 8)
- PHGDH (phosphoglycerate dehydrogenase)
- RFX5 (regulatory factor X5)
- RNH1 (ribonuclease/angiogenin inhibitor 1)
- RXYLT1 (ribitol xylosyltransferase 1)
- SCRN1 (secernin 1)
- SH3BP5 (SH3 domain binding protein 5)
- SKIC2 (SKI2 subunit of superkiller complex)
- SRC (SRC proto-oncogene, non-receptor tyrosine kinase)
- TMEM258 (transmembrane protein 258)
- TRIB1 (tribbles pseudokinase 1)
- ZNF232 (zinc finger protein 232)
- ZNF586 (zinc finger protein 586)
- ZNF813 (zinc finger protein 813)
- ZNF862 (zinc finger protein 862)
- ZNHIT2 (zinc finger HIT-type containing 2)

Set: CPC006 HCT116 6H-tpca-1-10.0
